Organism: Homo sapiens
Source: Harmonizome dataset Tahoe Therapeutics Tahoe 100M Perturbation Atlas
Set type: drug perturbation
Association: gene-drug perturbation associations by differential expression of gene following drug perturbation
Measurement: gene expression by RNA-seq

Increased expression (100):
KCNMA1, PODXL, SPTBN1, COL3A1, AKAP12, THBS2, SPARC, DLG1, COL5A1, VIM, APP, LOXL2, EGFR, EEF2, NAV2, TRIO, FBXL7, LDHA, PALM2AKAP2, HSP90AB1, FLNB, ANXA2, ABL2, CTSB, HIVEP2,
ZEB1, TMSB4X, IQGAP1, SQSTM1, MDM2, FNIP1, HDLBP, CDH13, SLC39A11, AHNAK2, FLNA, MYH9, SEPTIN9, ARHGEF10, SCD, CANX, BACE2, RND3, SERPINE1, PRRC2C, DST, TPM3, AKT3, COL5A2, RABGEF1,
CAPN2, TTC3, C1D, PGK1, AGAP1, RHOBTB3, PLAT, FTH1, SPTAN1, LAMC1, ABCA1, DPYSL2, MACF1, CENPF, BNIP3L, CALM2, TM4SF1, USP34, GOLGA4, DSCAM, CALR, IGFN1, PPP1R15A, MSN, DIP2C,
MYO9B, MAP4, POLR2A, AFDN, RAB7A, SBF2, CSTB, KLF6, CEP350, EIF1, GFPT1, ITGA3, HNRNPH1, PDXK, YWHAE, HLA-E, ELL2, NUCKS1, FSTL1, BHLHE40, RPS6KA2, LOX, OPTN, KDM4B, PFKP

Decreased expression (100):
TMSB10, GAPDH, MT2A, S100A10, RSAD2, IFIT2, HSPA5, COL8A1, IFIT3, B2M, IFITM3, ISG15, MARCKS, MEIS2, DKK1, MX2, HILPDA, IFITM1, S100A6, IFI6, RIGI, RPL36, HSPB1, DIRAS3, SUCNR1,
ERO1A, RPLP1, H2AC6, B4GALT5, TXNIP, RPL28, FTL, PARD3, ZC3HAV1, HSP90B1, IFIH1, ADAM9, PARP14, USP3, PLOD2, TENT5A, STAT1, SEC61G, OASL, SAMD9L, RPL34, ZFP36L1, DDX60L, RPS15, CKAP4,
RPLP2, LGALS1, RPL35A, WARS1, SAMD9, HSP90AA1, RPL35, DCLK2, S100A9, TPM1, LY6E, POTEF, RRM2, IER3, RPS14, FAM162A, CACNA2D3, IFIT1, KCTD9, WSB1, RPS24, PPDPF, DCBLD2, RPS8, RPS21,
PFN1, ID1, FNDC3A, IFI44L, RPL31, SH3KBP1, S100A11, LGALS3BP, MKX, SPDL1, DEPP1, NAMPT, RPL27, MB21D2, FGF13, RNF145, RPS6, TTC28, RPL23, QKI, DYRK1A, H3-3B, DDX60, LPCAT2, ID3

Set: Allopurinol_A-172
Allopurinol perturbation in A-172 cell line (Tahoe Therapeutics)
